Organism: Homo sapiens
Source: Enrichr library MCF7 Perturbations from GEO
Set type: genes differentially expressed in MCF7 cells after a perturbation
Resource: http://www.ncbi.nlm.nih.gov/geo/

Up-regulated or higher (389):
DDIT4, PGAM1, PARD6B, TALDO1, SARAF, NECAB1, TGFBI, MIF, ATP6AP1, RAB5IF, PRDX1, TMSB10, ITGAV, CDIPT, CEACAM6, RAP1B, SDCBP, IFT25, FMR1, ISOC1, STOM, IER3, RPA3, PLK2, ZNG1A,
BCAS3, ARPP19, CTSH, CD164, RPL36AL, GET1, AP3S1, SHCBP1, DLD, MRPL33, PARK7, SLC12A2, EPCAM, MGST1, RNF11, ITM2B, HMCN1, TRIM16, S100A10, S100A11, DNAJA1, SERINC1, BLOC1S2, CTSL, SAT1,
DYNLT1, BRK1, MAP1LC3B, MYOF, SUCO, ZNG1F, ALDOA, DPM1, MYO1B, NEDD8, MARCKSL1, APOBEC3B, CREG1, CELSR2, RAB15, MANSC1, G6PD, FXYD3, FTH1P5, ORC6, LYPD3, ZNF217, KPNB1, CDKN1A, MRPL36,
SAC3D1, TXNDC9, ANXA2, NFKBIA, RPS6KB1, GTF3C6, RNFT1, PSMB5, PTP4A2, TMEM106C, PCNA, RBBP8, JUP, GABARAPL2, MIR21, TOMM5, TYMS, TMEM59, TUBA1A, EI24, UNC50, SNX6, BEX3, SPPL2A, CAPZA1,
SEC61B, TUBB6, HARS1, ANKRA2, PSMB3, SNRPB2, TRIAP1, PCLAF, TM9SF2, TMED2, DYNLL1, RRM2, PEDS1, MMADHC, HSPA1A, RPS9, COPS5, PSMC3, UBB, PLOD2, DCTPP1, TUFT1, BAZ1A, NDUFA1, POLR2H,
MCM6, VAMP8, HSPE1, MTCH1, HINT1, NBPF15, SERPINA3, ISCU, HACD2, ATRAID, GABARAP, PSMC5, INTS13, PABPC4, RAP2C, SKP1, SRP19, TRIM37, NAA50, CYC1, USP32, GADD45A, ATP6V0D1, PMEPA1, TXNDC5,
PAPSS2, TUBB3, WSB2, LITAF, MT-CO3, CD63, NBPF9, S100A16, TFPI2, SYTL2, HSP90AB1, TAX1BP3, CCZ1, ATP5PF, PSMA6, KRT80, SNRPF, PSMA7, ARRDC3, ANXA3, EEF1D, BTBD1, RPS27L, GHITM, MSMO1,
HDGFL3, AKR1C2, CHMP5, BZW1, SMIM26, NCOA4, PPIC, CCNC, NDUFB11, SULF2, TCEAL1, FUBP3, AHCY, AMIGO2, GNG10, SH3BGRL, UBXN4, MALAT1, AREG, KPNA2, EIF3CL, ARPC1B, ANXA2P2, CNIH1, PKIB,
CSRP1, CLDN7, MT1H, UBE2T, SEC23B, LOC100129361, VAMP7, TMA16, TACSTD2, LOXL1, ATP6V1A, ATP6AP2, SEMA3C, UQCRQ, BOD1, GMNN, TNFRSF12A, MT-ND2, KTN1, RHOA, CYP51A1, UQCR11, SLC38A2, AQP3, MRPS21,
PFDN5, PSMA4, POMP, SEC23A, GSKIP, ENOPH1, ASAH1, TIMP1, SNHG29, NPTN, FIS1, HIF1A, MITD1, GCSHP5, TMBIM6, STRA13, NQO1, LAPTM4B, TVP23B, SPCS1, YWHAZ, SCP2, RTN4, ABRACL, BAG3,
ATP1B1, CDK4, SCCPDH, SNRPE, SPAG1, MLPH, RNASEH2A, NPC2, TIGAR, ATP6V1F, FBP1, ABAT, EID1, RPS8, PDIA6, PPA1, DHFR, PDLIM1, SLC25A24, SSR4, HSP90AA1, TMEM258, BLVRB, CIAO2A, CTNNAL1,
POLE3, SLC35A1, DDB2, ATP5F1E, BRIP1, CEBPB, RAD51C, ALCAM, LOC100506847, PTP4A1, DSTN, TMX1, RBBP7, CHCHD2, RPP40, TATDN1, GPRC5A, CD24, ETFA, RPL22, UBA2, HAT1, TPBG, GNG5, NAA20,
RNASEK, HTATIP2, NHP2, REEP5, RAD51AP1, USP32P2, ANAPC16, EEF1B2, LAMA5, RPL21, TUBB, LAMTOR5, DBI, CNBP, PRSS23, CCNE2, PHLDA2, PSMB4, CYP1B1, NIT2, PPIL1, ACSL3, NDUFA12, PFN2, TPD52,
TUBA1C, NORAD, PSMA1, AMZ2, TMA7, SFN, MYL12A, MT-ND3, RHOC, FTL, NOP10, MICU2, GGH, PPT1, CMC1, CCND1, PSMC6, CALM2, UQCR10, COXFA4, ZWINT, SCOC, MFSD1, NACA4P, PDCL3P4,
DCAF6, MGAT4B, MT2A, SRSF11, UBP1, SOD1, PPIB, RND3, S100P, TMEM14C, TMEM123, UBE2A, DDR1, BUB3, SELENOS, MAL2, B2M, TCEAL4, NAF1, MT1X, TXN, DNMT1, ATAD2, GDF15, NMD3,
LOC728825, SUMO2, PSMC1, MAPK6, SRSF7, LXN, PSMD12, EEF2, ACTL6A, PTTG1IP, ERH, FTH1, TUBB4B, MOAP1

Down-regulated or lower (211):
RPL35, MYL12B, SET, PRC1, SNHG19, RPS21, RPL3, UBE2S, MIR1244-3, POLR2G, SACK1D, SGK3, DUT, CKS2, TENT4A, AGR2, RPL39, NDUFB3, MT-CO1, TFF1, ROMO1, KIF20A, RPS16, KRT19, NDUFS6,
EEF1A1P9, RPS17, HMMR, SLC39A6, RPP21, PHF5A, RPS3A, CCT7, RPLP0, RPF2, COX7A2, PIM3, PSRC1, CA2, VBP1, COX6C, CDCA3, RPS2, CCT8, H2BC9, HNRNPA2B1, SKA2, CCNB1, EIF4A1, H1-2,
MRFAP1, RPS15A, RPL7A, H4C3, CDV3, SNRPG, DLGAP5, SRP9, METRNL, CDC20, MYL6, NOB1, H2AJ, H2BC12, SRSF2, H3-3B, MRPL3, RPL34, CBX4, BANF1, CDKN3, KNSTRN, AURKA, NPM1, ATP5F1C,
PGRMC1, H2AC6, BCAS2, EMP2, EEF1G, EMC8, NACA, TMEM138, TRMT112, PRMT6, SELENOW, RPS20, H4C12, H2BC12L, KARS1, ANP32A, METAP1, RPL41, ACTG1, GAPDH, HSPA1B, CETN3, NET1, ALYREF, RPS25,
POLR3K, MRPS24, RPS15, SEC13, CENPA, EIF3D, CCT6A, MT-ATP6, TPT1, RPS7, DDX39A, MRPL58, SLC25A5, PRR11, HMGB2, ARPC3, EIF4H, TRIM28, LGALS1, TMEM126A, RPS4X, LAMTOR4, MTHFD1, RPL12, RPL35A,
SLC25A3, RPL7L1, RPL24, ELF1, ARMCX6, COX7C, AGR3, RPL13AP6, H2BC5, IARS1, RPS23, HNRNPD, IER2, POM121C, RPL27, ARL6IP1, SNHG6, SMC4, CDK1, ATP5F1B, RRM1, TSPAN13, SFPQ, ID3, TBCB,
SRRM1, OAZ1, SMIM15, ATF4, TRA2B, RPS5, SLC25A6, UBL5, NDUFAF2, DKK1, H2AZ1, TMEM14A, CBX1, EIF3H, TPD52L1, RPL5, ILF2, TPX2, ATP5MC1, H1-0, SNRPD2, GATA3, HMGN3, FAU, HNRNPA0,
SETP4, SAPCD2, RPS29, DAD1, UBE2C, RPL36A, PTMA, RARS1, RPL32, ID2, PDCD10, GFRA1, GTF2H2, HNRNPA1P10, TBCA, EEF1A1, RUMY4, PRPF8, UQCRFS1, C2orf69, H3P6, FBL, EMG1, SNRPB, RPSA,
CXCL12, PTTG1, SETD1B, RPL36, RPS18, SFXN2, STAU1, NDUFB9, SLIRP, MT-CO2, KRT18

Set: transfection with siRNA targeting metastasis suppressor RRM1 GSE53668 mcf7:265
Study: GSE53668
